# Huh7 Jumonjic Inhibitors Rac1 GSE125518 2

Organism: Homo sapiens
Source: Enrichr library RNAseq Automatic GEO Signatures Human
Set type: genes differentially expressed between conditions of a GEO RNA-seq study

Up-regulated or higher (250):
CCPG1, SNTB1, TMEM123, PSAT1, PARVA, EPC2, RASD1, CDKN2B, SC5D, RNF141, SLC6A11, NEDD9, HIF1A, PHLDA1, RAB3B, LOXL4, PTGR1, TGFBI, LIPG, ADM2, TRNP1, HERPUD2, SCD, SLC7A1, RGL1,
RCN1P2, CCN2, SLCO4C1, CXCL8, CXCL1, ACACB, LRRC8D, SREBF2, SHMT2, CXCL5, NHSL1, GPAM, GTPBP2, SESN2, CARS1, PCLO, STXBP1, TRIB3, LMO4, CPD, CNTNAP2, ANXA3, SMOX, CTSO, EPC1,
RNF41, MLXIPL, BMF, MAP4K4, AC240274.1, TP53INP1, TUBB2B, FASN, UBE2D4, ENPP2, PGD, GPT2, ACSL3, SERPINA3, FADS2, HSPA13, CPLANE1, LANCL2, TCIM, STK39, MTHFD2, KIF21B, GDAP1L1, ANKRD11, TRIM44,
CAPN5, FOXQ1, KDM4A, PXK, MARS1, MKNK2, NRP2, F7, TTLL1, BRPF3, PPP1R15A, GRB10, MAP1B, GADD45B, STN1, ULBP1, SLC7A11, ULK1, SPAG1, ASNS, STC2, DEPP1, EIF4EBP1, TUBE1, ADGRD1,
SPTLC2, UNC93A, PDCD4, SLC34A2, SLC6A9, GARS1, INHBE, ACSS3, ENPP1, LSS, CLIP1, SRC, DUSP1, CRTC1, KLF2, PNPLA3, FUT1, FGFR1, FCHSD2, C5, UNC5B, PIK3AP1, COLGALT2, SLC6A14, CCN1,
SLC48A1, VLDLR, P3H2, OGFRL1, NNMT, RCN1, EPHX1, DDIT4, SLC1A4, AKR1D1, SV2A, RETSAT, SDC4, NPTXR, PCSK9, FBN1, NCSTN, ERMAP, ASNSP1, TRIM2, CLIC4, RBBP8, SLC7A2, SLC24A1, TXNIP,
SARS1, SLC7A5, GDF15, FGL1, HCN4, TSC22D3, CALD1, AMOTL2, MT2A, TES, RHOB, DHCR7, NPC1L1, TPM4, MEF2B, AKNA, SLC43A1, LPIN1, TMX4, ZNF33B, TMC7, FURIN, ERRFI1, SLC2A6, MAN2A2,
AGA, RSPH3, NUPR1, HMGCR, SH2B3, SEMA7A, GTF2IRD2B, PHGDH, SH3KBP1, WARS1, NBPF1, NIBAN1, PLAGL1, ACSS2, ADCYAP1, KLHL5, PPL, STARD4, EPPK1, INAVA, HLCS, PACS1, ALDH1L2, CD55, PCK2,
BCAS3, ZFP69B, UBASH3B, ZBED3, NFE2L1, JDP2, TMEM268, DRD5P1, INSIG1, TP53INP2, MORN4, CHAC1, UGT2B4, ITGA1, HMGCS1, TARS1, SH3BP2, ZNF268, ATF3, CTH, CTXND1, LONRF1, CLGN, EPB41L5, ARHGEF2,
INTS7, ACLY, BLTP3A, TNS1, CASP4, SLIT2, SNORC, S100P, SERPINE1, IGSF3, ZMYND11, TP53BP2, XPOT, KLF6, SLC38A3, DCDC2, G0S2, MT1M, SERPINE2, CBX4, GPX8, LMCD1, ANKRD1, ACSL1, GPC6

Down-regulated or lower (250):
AAMP, ABHD14A-ACY1, ABHD3, ACADVL, ADAT2, ADGRL1, AMPD2, ANP32E, ANXA6, ARFGAP1, ARHGDIA, ARHGEF39, ARL6IP5, ARMCX3, ASGR1, ASMTL, ASPHD1, ASPNAT, ATAD3B, ATOX1, ATP1B3, ATP5MC1, ATP6V0B, B3GNT2, B4GALNT1,
B4GAT1, BAG2, BAG3, BAG4, BDH2, BLVRB, BNIP3, BOP1, BRINP3, CCNF, CCR6, CDC25A, CDX2, CHEK2, CHORDC1, CHPF2, CLCN2, CLRN3, CNOT11, COPS5, COQ3, COQ8A, CPB2, CPOX, CSRNP1,
CTC-479C5.12, CTSC, DBNDD1, DDX39A, DHX30, DNAJB1, DPH2, DUSP5, DUSP7, DVL1, EFHD2, EML3, EPB41L4B, EXTL2, FAH, FAM219A, FASTKD5, FBXL19, FKBP11, FKBP4, FTCD, GABARAPL1, GALK1, GALK2, GEMIN4,
GGA2, GLA, GLYCTK, GNB1L, GNG4, GNL1, GNPDA1, GPER1, GPI, GPRC5B, GRB14, GRPEL1, GTF2IP4, GYS1, HDAC1, HELLS, HMG20B, HMGA1, HOXD1, HSP90AA1, HSPA1A, HSPA1B, HSPH1, IARS2, IFI30,
IKBIP, IL17RB, IMPDH1, INF2, IRF3, ISYNA1, ITPKA, JADE2, JMJD6, JPT1, KDM1A, KLHL21, L3HYPDH, LDHA, LPAR2, LPCAT4, LRFN1, LRG1, LRSAM1, LZTS2, MAP2K3, MAP2K6, MCM10, MGAT1, MGLL,
MRI1, MRPS25, NAPRT, NCLN, NDUFAF3, NDUFB2, NF2, NIBAN2, NLE1, NME3, NOC3L, NOL6, NR6A1, NSUN5P2, OSGEPL1, P3H3, P4HA1, P4HA2, PANX2, PAXX, PBX2, PCDH20, PDGFRA, PFKM, PFN2,
PGAM1, PGF, PHF13, PHKG2, PIM3, PIMREG, PLPPR2, POLR2H, POLR3G, POP1, POP5, PPP1R16A, PPP1R9B, PRAME, PSMA2, PSMB10, PSMD13, PSRC1, PTDSS1, PUSL1, RAB24, RAB3D, RASL10B, RBM38, RBMXL1,
RDH13, RELL2, RHOT2, RNF149, RP11-673C5.1, RPIA, RXRA, SACK1D, SAPCD2, SCP2, SDC1, SDF2L1, SEMA6B, SFT2D2, SFXN1, SH3BP1, SHCBP1, SIPA1, SLC17A9, SLC18B1, SLC19A1, SLC19A3, SLC35G1, SLC39A1, SLC39A7,
SLC4A2, SLC5A6, SLC67A1, SLC75A1, SLC7A10, SNAP25, SORD, SORD2P, SPAG5, SPATA2L, SPSB2, SPTLC3, SSBP4, ST6GALNAC6, STEAP3, STIP1, STX10, STX4, SUGT1, SYNGR2, TACC3, TATDN2, TBC1D1, TCIRG1, TESC,
THAP11, TIPE1, TIPIN, TMED3, TMEM205, TMEM37, TMEM64, TMEM86B, TMT1B, TOMM40L, TOR1AIP2, TPRG1L, TRABD, TRIP10, TRMU, TSPAN18, TTC38, TWNK, UAP1, UBL4A, WFS1, ZBTB7B, ZFYVE19, ZNF337, ZNF598

Study: GSE125518
